# Rolipram-75 mg/kg in CMC-Rat-Liver-3d

Organism: Rattus norvegicus
Source: Enrichr library DrugMatrix
Set type: genes differentially expressed in rat or human cells and tissues after a compound
Resource: https://ntp.niehs.nih.gov/drugmatrix/

Up-regulated or higher (288):
Adh1c, Tardbp, Fgb, Sds, Orm1, Fcf1, Pabir1, Dnaja2, Dazap1, Uba2, Tm4sf4, Rnd2, Cyp3a18, Sec11a, Pbld1, Eif4a1, Rhot1, Eif2s1, Rab6a, Nqo1, Reep6, Havcr1, Srsf11, Fndc3a, Smim14,
Mgat2, Lrp1, Zeb1, Mtarc1, Sephs2, Ahcy, Upb1, Rmnd5a, Zc3h15-ps3, Cltc, Slc25a10, Manf, Serp1, Cyp1a2, Stap2, Glyatl2, Larp4b, Klkb1, Hdip1, Tpt1, Ndufb11, Arf4, Chdh, Cxcl1, Nherf1,
Tmed2, Rad23b, Sqor, C3, Acox1, Auh, Rcl1, Atp5mc2, Ca3, Vtn, Hmox1, Stat2, Retreg1, Gcgr, Rpl10, C13h1orf115, Tacr1, Rexo4, Psma1, Dnajb9, Chordc1, Jade1, Fmo5, Lgals8, Cdh1,
Arg1, Serpina3n, Hprt1, Slc38a2, Sar1b, Eci3, F5, Ak2, Jagn1, Derl1, Dhrs1, Gc, C4bpa, Polr2i, Canx, Msmo1, Ppcs, Rps3a, Rpl39, Cyp2e1, Prkd3, Hspb8, Rnf10, Stard7, Ssr2,
LOC679725, Ppif, Cd302, Nploc4, Sorbs1, Uso1, P4hb, C4bpb, Psmc2, Sec23b, Cib1, Herpud1, Mdh2, Serpina10, Itih3, Slco2b1, Atp6v0b, Cpt1a, Rhoa, Cfi, Gstt3, Ufsp2, Gabarap, Ece1, Pnpla2,
Hmga2, Decr1, Tmed9, Cisd1, Hspa5, Stbd1, Mrpl43, Mat1a, Gne, Ndufa3, Cyp7a1, Cyp2c6, Plpbp, Fh, Nipsnap3a, Cks1b, Urah, Ube2b, Yipf5, Dnpep, Snrnp27, C1qbp, Copg1, Cldn3, Gdf15,
Hsbp1, Eef1b2, Rraga, Rnf181, Tomm22, A2m, Degs1, Haao, Trappc13, Rnase4, Bpnt1, Uqcrc2, Sf3b2, Prodh1, Bzw1, Pmpca, Fkbp11, Proc, Rdh16, Apoa5, Hsd17b2, Ubl3, Sec22b, Rps11, Commd5,
Nr1d2, Ppp2ca, Eif3g, Fmo3, Babam2, Nsun2, Enpp2, Echs1, Rnasek, Cul3, Cyb5a, C2, Ddx27, Fam98a, Ung, Mtarc2, Creld2, Acadvl, Pcbp1, Tnfrsf1a, Prxl2b, Erlin1, Tmem176a, Esd, Tmem38b,
Tmem248, Rbm8a, Hp, Grpel1, Cdo1, Nr0b2, Vdac2, Il33, Nek6, Zfp598, Pdia4, Plrg1, Vegfa, Dsp, Rab5if, Copa, Slc38a3, Glul, LOC103690178, Stat3, Chpt1, Fndc3b, Itih4, Lurap1l, Bag3,
Cdv3l1, RGD1561181, Plpp5, Srm, Gys2, Abcb11, Clu, Msrb1, Tmed7, Timm17a, UGT1A6, Slc37a4, Yars1, Rtcb, Ccdc47, Pigr, Ivns1abp, Snw1, Akr1c14, Serping1, Copb2, Pah, C9, G3bp2, Akr1a1,
Prkar2a, Atp1b1, Mgat3, Vdac3, Ptpn21, Ctsl, Emc3, Aldh6a1, Ccdc86, Tfg, Nus1, Emc2, Cyp3a23-3a1, Ssr3, Tcp1, Cycs, Shb, Rps8, Amigo3, Ifrd2, Adi1, Akr1d1, Apcs, Cp, Icam1,
Sec31a, Ssr1, Ak3, Gucy1b2, Slc27a2, Bri3, Cyp2c22, Hspa8, Gnpnat1, Eif5, Slc2a2, CES5, Ugp2

Down-regulated or lower (312):
Ei24, Sparc, Ppdpf, Insig2, Ppp1r3c, Rps17, Maob, Igfbp3, Serpina3c, Banf1, Lamtor4, Agpat2, Pck1, Lage3, Ttc13, Mgst1, Dcxr, Steap3, Tmem223, Tmcc2, Hacd2, Rbis, Fabp1, Tmem50a, Irf2bpl,
Ca5a, Samm50, LOC120101643, Slc25a30, Acsl3, Nlgn2, Amfr, Srd5a1, Pdia3, Ndufb5, Ghdc, Pfdn5, RT1-Da, Rdh11, Nr1h4, Slc10a1, Retsat, Vkorc1, Nudt4, Sigmar1, Ndfip1, Rpl12, Mgmt, Psmb3, Ccl6,
Anpep, Fth1, Mpc1, Notch2, Spp2, Tagln2, Sdhd, Pgk1, Tgoln2, Cyp2c11, Ifngr1, Tmem135, Zfyve21, Pts, Cdc50a, Cpb2, Acp2, LOC302085, Prodh2, Kynu, Papss2, Zfp36l1, Acsl1, Selenbp1, Trim5,
Park7, Gk, Hadh, Tent2, Ndufb8, Dpys, Pdia5, RGD1564906, Gsta2, Arap1, Slc46a1, Kank1, Cops9, Adtrp, Raly, Slc19a2, Dynlt3, Tsc22d1, Gckr, Rps19, Isca2, Dlc1, Alb, Reln, Ndufv2,
Psma4, Dmgdh, Adhfe1, Rarres2, Hrg, Enpep, Nt5e, Cmtr1, Plbd2, Ybx1, Txnip, Pnp, Abcc6, Tsku, Pemt, Dnase1l3, Slc22a18, Litaf, Aldh3a2, Srsf5, Cxcl12, Acaa2, Hacl1, Rpl32, Crem,
Pnrc1, Slc22a1, Sptbn1, Ldha, Arhgef19, Stac3, Apoa1, Kat2b, Ccdc80, Carhsp1, Echdc1, Cxcl9, Sert1, Ang, Lcat, Rnls, Bmal1, Sult2a1, Hsd17b10, Tbca, Ebp, Dab2ip, Macrod1, Atp5po, Bckdhb,
Dapk1, Bsg, Rpl23, Furin, Stmn1, Cavin3, Cth, Hao2, Rab38, Gnmt, Rida, Slpi, Pgrmc2, Phlda3, Fbp1, Col4a1, Cox7b, Ndufb10, Nedd8, Txndc15, Ankrd13c, Helz2, Dhrs3, Slc22a7, Sccpdh,
Comt, Prdx4, Parp16, Pecr, Cd74, Rpl35a, Mbl1, Cyp2a2, Ehhadh, Pxmp2, Sub1, Atp5mc3, Cd14, Popdc2, Apoe, Dexi, Clpx, Ibsp, Ppa1, Mrpl52, G0s2, Wbp1l, Acadm, Gstm1, Gsta3, Fbxo9,
Dram2, Map2k5, Fads1, Apoa2, Gck, Tmem205, Acly, Azgp1, Ugt2b15, Ninj1, Tmem150a, Calm2, Ldhal1, Csrp1, Txn1, Selenop, Rnf8, Inmt, Wfdc2, Bach1, Psme1, Cyp2f4, Mgat4b, Mif, LOC685548,
Atp5mf, Pkdcc, Fahd2a, Nrep, Gjb1, RGD1309362, Rcbtb2, Gbe1, Cyp4f6, Ccnl1, Tmem53, Amacr, Fetub, Serpina3m, Sult1e1, Cmbl, Tst, Cela1, Septin9, C1qa, Slc39a8, Src, Baat, Rack1, Sumo3,
Lipc, Chka, Pklr, Kcna2, Pon1, Serpind1, Bmp1, Ran, Atp5f1a, Hnrnpm, Depp1, Ddc, Adora3, Acaa1b, Ccdc126, Xpc, Acsl4, SULT1C1, Cpq, Dnaaf9, G6pc1, Glod5, Araf, Mrpl27, Mst1,
Bkgd, Smad5, Ethe1, Faap24, Pmvk, Xpo7, Pgrmc1, Nit2, Sdhb, Avpr1a, Ces1c, Prph, Lhpp, Osgin1, Macroh2a1, Aadat, Mcee, Tmbim6, Slc16a1, Cox5a, Sult1a1, Rnaset2, Plpp3, Egfr, Znrf1,
Prdx2, Adipor2, Pon2, Ephx2, Otc, Calm3, Atosa, Inpp5d, Sod1, St3gal6, RGD1565157
